# HTRA4

Organism: Homo sapiens
Source: Harmonizome dataset LINCS L1000 CMAP CRISPR Knockout Consensus Signatures
Set type: gene perturbation
Association: gene-gene associations by differential expression of gene A following perturbation of gene B
Measurement: gene expression by L1000 assay

Increased expression (249):
WDR7, TXLNA, ALCAM, CDC20, HSPB1, XIC, SLC38A1, TFPI2, THBS1, UCP2, CYP1B1, ACTN1, ANO1, LSM5, MBOAT7, ZNF91, SRGN, HLA-DQA1, UBR4, ELAPOR1, SCGB1D2, NOTCH2NLA, FTH1, RGS4, LXN,
FCGR2B, KRT7, ZNF331, MLPH, TGFBI, PRG2, GOLGA8A, LDOC1, BASP1, FGFR1, ENC1, XK, GNG11, PTP4A2, FCER1A, BAD, FIS1, DDAH1, SQSTM1, SCGB2A1, PENK, SMAD7, GBE1, RORA, NOTCH2,
ARAP2, EOGT, MEIS2, CHI3L1, GALC, SMURF2, SCGB2A2, PON2, CCR7, TRIM28, UGCG, HMGCS1, PHF20, ZBTB38, AMIGO2, WSB1, ACSL1, NARS1, HMGCS2, CCL19, NAV2, YTHDF1, ARMCX2, SRC, VPS4B,
TFF1, DIPK1A, NBPF10, BRD4, PLOD2, RTN3, ESR1, TCIRG1, PLIN1, SMC1A, AKAP8, HLA-DPA1, CDC34, PDE10A, TPSAB1, RTN1, SMAD2, FOXK2, HLA-DMA, EGR3, BLNK, TOP2B, SOAT1, XPNPEP1, RAPSN,
ANPEP, ZNF423, HGS, EMP3, LCN2, CCL15, GALNT1, EFNB2, PLXNA1, SCUBE2, NCAM1, TXNL1, TRPS1, HBD, ZNF432, SLC66A2, LYN, TSPYL5, GUSB, UBE3B, LGR4, GNAO1, TMEM131, VPS13C, UROD,
ADCY2, PDPK1, CLIC3, ROBO1, ADIPOQ, IRF4, MT1G, DYNLL1, CPM, PTGER4, GSK3B, FPGS, RUNX3, PDLIM4, ELK3, IKZF1, PRPF40A, GPX4, KIF1A, GLOD4, PPFIA1, RDH14, RAP2A, PF4, CYBB,
DSC1, SH3BGRL3, EPHA4, QSOX1, TTC39A, LEPR, BOP1, RUFY1, PPBP, HAS2, BANK1, EIF3B, CYTH1, SPAG1, CSF2RB, TFPT, PPP1R7, NFATC3, RHOB, TGOLN2, PDGFC, DEPTOR, VTCN1, FAM171A1, THEMIS2,
KDM3A, PLAGL1, PHACTR2, NARF, EMX2, GDF15, CST6, KDM5A, RABGAP1L, GLS, ATP5F1D, STK25, HERC2, MPRIP, MRPL12, LIMS1, ITGBL1, MBL2, SDC3, CYTIP, TULP4, TSPAN14, SEMA3C, MAP2K2, TLE1,
SRPK2, PCDH9, CLIC2, ZNF217, MACROD1, PGLS, BPIFA1, YTHDF2, LRRC47, CSK, CD4, ENPP2, KLF10, RHOD, MINPP1, GOLM1, MT1X, CCL13, GMPS, TMCC1, DPY19L1, LORICRIN, SERPINB7, TRRAP, EXT1,
POR, TRAPPC12, REX1BD, PFN2, MMP9, HMGB2, NFE2L2, BCR, MFAP3L, DCX, LY75, UBE2M, ATP2A3, RAB22A, F5, LDB1, TM7SF2, IRS1, SLC4A2, ARG1, OSBPL10, CREB1, KLK5, LBH

Decreased expression (249):
BMP4, RPS4Y1, TSPAN7, IFIT1, TNFSF10, IFI44L, SPARC, SSBP2, TSPAN8, S100A7, NRN1, PI3, ATF3, RGCC, KRT13, AQP3, ITM2A, RSAD2, VSNL1, PLAT, BAMBI, XPO7, IGFBP2, MGP, RALB,
CEACAM6, RBM34, COPS7A, C1S, CXCL14, IFIT3, SELENOP, IFI27, MAL, SPRR3, COL1A2, NUDT9, C3, TNFAIP6, SERPINA1, C1QTNF3, S100A9, IFI16, TCTA, ERAP2, ADO, CFI, AKR1B10, IFITM1, SPARCL1,
A2M, SPRR2B, SERPINA5, PTPRZ1, LPAR6, ISG15, PLS3, RCBTB2, NQO2, FGF13, AGT, HILPDA, MRPS18B, CD99, FXYD3, DAXX, COL5A2, NREP, GABRE, KRT18, EIF1AY, GUCY2C, CXADR, KAZN, MX1,
GLUL, SCNN1A, SERPINB1, RHCG, COQ8A, ACTA2, KRT6A, IGBP1, OAS2, PLLP, CLDN10, GRB7, PTK2, XBP1, TCIM, GSTA4, CD59, SAT1, NTS, IFI44, OAS3, ADM, LGALS3BP, NCK1, COL6A1,
CAPRIN1, HERPUD1, HERC5, UBE2L6, OAS1, CADPS2, FABP5, ATP1A1, TMEM100, CD69, HEY1, PSMD10, DEFB1, USP18, CLEC2B, TUBB2A, LHFPL6, FGF9, MB, CHI3L2, ATF4, DAZAP2, RARRES2, CLDND1, CHN1,
IKBKE, C1QBP, RNF5, DNAJB9, BGN, SPINK5, MMP10, TM4SF1, C1R, MTUS1, SLPI, IMPA2, TUBB2B, GSTM2, GSTM1, CYB5A, CALML3, CRELD2, TBX3, CP, NELL2, PSMB9, IL1RN, FRZB, CEMIP,
CALR, TMEM230, HS2ST1, SPRR1B, RSL1D1, CHMP5, PCSK6, ADH5, NHS, FGFR3, FABP7, CEL, S100B, OLFML2A, PRRG4, UQCRC2, SNX10, PPA1, PRNP, TPI1, BPHL, TOMM20, PIP4K2B, TMEM255A, OXA1L,
PELI2, CADM1, TSPAN6, CAPNS1, DLK1, SPTSSA, WNT5A, METAP2, SLC1A1, ALOX5, RADX, TMEM176B, PCNA, CASP7, ARHGDIB, PRODH, CHN2, SPATS2L, CITED2, TPD52, NDP, RPS5, SH3GLB1, ALDH1A1, CAMK2N1,
DKK1, PSMA6, SPRR1A, KRT6B, LRP4, S100A10, COPS2, PAM, EMP2, GBP2, COL15A1, DNAJA1, PDLIM1, ASB13, CYP26B1, MFAP4, HERC6, HLA-F, PGD, HSBP1, JAM3, FXYD2, RNF167, P3H2, CAV1,
HTRA1, AMPH, SERPING1, BCAT1, HK2, HLA-B, KCNS3, MXRA5, TLE5, MKNK1, CASP2, TMEM176A, TSPAN3, MX2, ATP6V1E1, CCNB1IP1, LGALS13, GGPS1, ORM1, DSG3, TRIM16, MYLK, BTG3, KLHDC8A

Link: https://ncbi.nlm.nih.gov/gene/203100
